Gene set: cSARS Bat SRBD_54Hour_None_GSE37827
Species: Homo sapiens
Database: Harmonizome dataset GEO Signatures of Differentially Expressed Genes for Viral Infections
Study: GSE37827
Link: http://www.ncbi.nlm.nih.gov/geo/query/acc.cgi?acc=GSE37827
Set type: virus perturbation
Association: gene-virus associations by differential expression of gene following viral infection
Measurement: gene expression by microarray

Increased expression (300):
CYP1B1, PNPLA8, RASGRP3, ELAPOR1, TRANK1, GUCA2B, IFIT5, TMEM140, LOC100132099, SOCS1, HSPH1, IFI44, ZC3H12A, C6orf62, DUSP1, SAMHD1, PSMA6, NCOA7, RASGEF1B, ANGPTL7, SAA4, SETX, MPHOSPH8, DDX60, SPSB1,
SLC22A14, LGMN, DAPP1, TM4SF20, HERC6, STAT4, IDO1, COXFA4L3, TENT4B, SP140, HTATSF1P2, VWA5A, MARCHF4, KLHDC7B, EQTN, UBQLNL, IRF9, TLR6, OR3A1, STAT1, XAF1, CXCL3, COL5A2, SP140L, PIGR,
HCG26, GCLC, OTOP1, MAP3K2, SLC28A3, TRIML2, OGFOD1, SLC34A2, MOB3C, CTSS, SELENOS, TTC17, KITLG, SAT1, SUSD2, TNFRSF11A, TBX19, DACT2, RSPH4A, LAMP3, GBP3, MLKL, OAS3, ISG15, PCDH7,
PNPT1, PHF11, DERL1, ANKRD30BL, PCGF5, IFIH1, CIITA, OTUD4, CXCL17, IL20RB, TBX6, SLITRK4, CXCL10, TRIM22, LMO2, MYO7A, RAB5A, GNB4, SEC31A, TNS3, MANF, PIGL, TSC22D2, RICTOR, S100P,
CARINH, ARHGAP27P1, IFITM1, IFT57, DRAM1, OAS2, SLFN5, TAX1BP1, HDAC9, THEMIS2, MMP13, SELL, ZBTB10, CD164, ERAP1, TRIM38, NFE2L3, MT2A, APOBEC3G, RGS1, TRIM14, SP7, SH2D3C, ZNF688, HERC5,
TNFSF10, ICAM1, MX2, NOD2, GP2, SAMD9L, CHRDL2, ACOT2, LEP, CD34, IFI35, PRP4K, BLID, PSME2, CLCA4, ZBP1, TRIB2, MB21D2, MRPL40, CNGB3, ADRB2, IL7, CYP2J2, VNN1, ZNF222,
PPFIA3, FAM217A, WARS1, TF, IL1A, PCDHB16, SPINK1, TPK1, DAB2IP, SAMD9, APOL3, NOL7, C17orf67, ZC3H12C, TDRD6, PLAGL1, TEKTL1, EIF2AK2, IFIT3, CRB1, KRT6C, LGALS9C, LAP3, ZCCHC8, CXorf38,
DTX3L, TAP1, DSCR8, ARFGAP3, ZNFX1, SPP1, LOC645321, APOL6, UBE2Z, OPTN, HIPK1, CD84, RBP2, IRX2, IFIT1, BTN3A2, HLA-DQA2, TRIM69, CNP, SLC25A48, NHLRC3, POPDC2, HORMAD1, PLB1, DISC1,
BST2, RAB40B, KCNC1, UBR1, NCF4, TMC5, IFNA5, PTX3, WWC1, SYNJ1, RASGRP1, THAP5, TRIM32, UBE2L6, TAS2R19, ARHGAP6, SERPINB3, TNFSF15, OAS1, DIRAS3, SLC25A51P1, PEX11G, NCAM1, PKHD1, CD55,
C1RL, WNT11, KIAA1217, SLC22A9, GCSAML, LNPEP, ADAM28, PARP12, SLC35G2, KIF6, ZNF207, PTPRN2, SSPOP, AGT, ZNF146, PGM3, CA13, FBXL5, SAMD8, POU5F1P4, ANKRD13A, NR3C1, NMI, OASL, PTGFR,
GAFA1, PLXDC1, TREM1, KDSR, CNPY2, IFI44L, CSF2, PLEKHS1, ZC3HAV1, PDE4B, SLC19A3, P3H3, ISG20, USP30-AS1, IL21, MICOS10P1, GALNT13, ATP13A5, RGPD5, STX16, SERPINB9, PIK3AP1, RDH14, SGPP2, LYN,
PLA2G4C, TSBP1, LRRC55, PLSCR1, AMY1C, RAPGEF5, TNFAIP3, KLRK1, IL6, TDRD7, PITPNB, ZIC1, COL7A1, NR5A2, RAB3IL1, USP18, TBCC, PHACTR1, PRSS22, SFTA3, PCBP1-AS1, CTSC, TRPM1, IFI6, SLCO4A1

Decreased expression (300):
EIF3K, ZPLD1, ZBTB3, CSNK1G3, LINC00113, CCDC74B, MAP1B, MATN3, SHISA2, VSIG10, CISD1, COTL1, ATP9B, DTYMK, DMAC2, FLJ34521, KATNAL2, DCAF4, MS4A3, EPHA3, PRKG1, EPCIP, AKAP19, POC1A, G6PC1,
PTEN, RADX, MEIOC, UBE2L3, NDC80, KCNJ9, GNPDA2, KCNA7, NLN, NIT2, VPS26A, REEP1, PRL, GRK7, AGBL4, DOCK2, TTTY12, TSC22D1-AS1, GLYATL2, MRPL43, SLC8A1, NT5DC1, LGI2, EFS, NDUFAF8,
C9orf40, FKBP6, LOC100507530, LINC02901, TTTY3, WBP4, HMGCR, KIAA1755, TRPM2, TPMT, RIMS4, CILK1, SIGLEC7, LINC02899, KIAA0825, FZD4, NUDT13, AGTR1, CCSAP, NECAB1, SRSF6, SOX5, STYX, KHDRBS3, SRRT,
SEPHS1, PFDN4, TNNI3K, TIE1, RPS20, STK17A, HMGB2, DONSON, PRDM14, KERA, ASRGL1, LINC02716, TMEM132B, MDFIC, TMEM64, USP16, SNHG16, TSHZ2, SEH1L, EVI5, TAAR1, TMX3, ANGPTL5, SMPDL3A, ITGAE,
BMP10, ZDHHC19, ADAM18, CBR3-AS1, CTNNA2, FBXO4, FBLN1, ABCB10, DRC7, VASH1, EOGT, CAPS, NEUROD4, TIMELESS, MMP2, ADAMTS12, TRAPPC6B, MAB21L4, LRTM3, ITGBL1, IL2, CBR4, TRMT61A, IBA57, GTF2A2,
MAP2K7, CRISP1, ACYP1, MRPS10, APBA1, C16orf95, FAABTP, WTAP, PTTG3P, S100G, C22orf39, TLR10, JRKL, HAUS4, DNAAF6, SEMA3D, CENPI, ESPL1, ECHDC3, HMCN1, FAM168B, ATF7, RAD18, PRSS12, IQUB,
CFL2, IL36B, MEGF10, LOC221814, YWHAZ, TAS2R1, AQP7, MIER3, ANKRD20A12P, ALOX15, IQCN, F5, POLE2, RPL14, DCUN1D5, MORN2, MRPL33, SLC27A2, PART1, ACAT2, UBE2S, TAS2R41, SOX11, MPC2, KCNJ2-AS1,
CENPN, BEND5, CDC14C, PRND, SCD5, SLC14A1, NRL, CEP43, FAAP24, RBP5, CALCR, DPY19L4, ZBTB7C, ACE, SESN3, CCDC34, ATP5MC3, DLK1, LINC01558, CCNH, WIPF1, USP45, LANCL2, ACOT11, WDR86-AS1,
CA5B, MYOM3, PHTF2, LOC100288860, UQCRFS1, FGF5, UBE2K, FDPS, NHLRC2, EBPL, PAIP2B, ENAM, PRG2, NUCKS1, MBD2, CASKIN2, ROPN1, LEF1, ZNF695, PALS2, LHX6, LDHB, SORCS1, HOGA1, POLH,
GAPDHS, PODNL1, SLC22A25, NSDHL, SAXO6, SRPK3, PKN3, MS4A7, CKS1B, CCDC88A, ACOX1, TRIM59, BEX5, HS3ST3A1, SPDEF, MTAP, NGEF, KIAA1549L, LY6G6E, TMT1A, ROPN1B, OTOR, MRPL45, ZNF649, PARPBP,
C1QL3, HMGN2, FILIP1, RPF1, TYRO3, MGARP, POLR3B, AS3MT, TMSB15B, LOC100507431, CLDN8, E2F8, SHISA3, ADGRG2, SATB2-AS1, HDDC2, SNX7, LOC286071, C8orf17, SPTLC1, CACNB2, FASTKD2, SARS1, RNF141, RPP38-DT,
B3GLCT, TIMM21, LIG4, SHCBP1, SGK2, SERBP1, TBC1D10C, PADI2, PURG, LOC100506699, MYLK, DOK7, IPO5, CLDN19, SLC10A4, BHMT, CTHRC1, DNMT3B, NSD2, LOC646976, TMX4, CCNJ, FEZF2, NOX5, RAD51
